Gene list: CRCGN008_HEPG2_24H:F01
Species: Homo sapiens
Database: Harmonizome dataset Carcinogenome Chemical Perturbation Carcinogenicity Signatures
Description: n-butyl chloride 40.8 um perturbation at 24 h in HEPG2 (Carcinogenome)
Set type: small molecule perturbation
Association: gene-small molecule perturbation associations by differential expression of gene following small molecule perturbation
Measurement: gene expression by L1000 assay

Increased expression (49):
INPP4B, E2F2, CYCS, RPL39L, ADRB2, CBR3, PTGS2, RELB, HERC6, IKZF1, SSBP2, HOXA10, PRR15L, PLSCR1, UBE2J1, KDM5A, EPHA3, RNASEL, PRKCH, ZNF589, HOXC10, KIF20A, SLC37A4, PIGB, BCAS4,
HOXA10-HOXA9, BACE2, MAP7, HLA-DRA, RUNX3, SCRN1, RPS6KA1, STAT3, GALK1, CORO1A, ZNF428, PDE1B, TRAPPC13, MTERF3, DDX10, KLRC4-KLRK1, WDR4, ANAPC2, RAB32, BPY2B, EVL, IL12RB2, CDK19, LNPEP

Decreased expression (27):
- LDHD (lactate dehydrogenase D)
- LOC124907782 (dual specificity protein phosphatase 22)
- TLCD3A (TLC domain containing 3A)
- CD320 (CD320 molecule)
- CCNB2 (cyclin B2)
- IARS2 (isoleucyl-tRNA synthetase 2, mitochondrial)
- PCNA (proliferating cell nuclear antigen)
- SLC35F2 (solute carrier family 35 member F2)
- FASTKD5 (FASTK mitochondrial RNA regulator 5)
- RGS2 (regulator of G protein signaling 2)
- CD58 (CD58 molecule)
- OXA1L (OXA1L mitochondrial inner membrane insertase)
- FBXL12 (F-box and leucine rich repeat protein 12)
- NRIP1 (nuclear receptor interacting protein 1)
- PGM1 (phosphoglucomutase 1)
- ICAM3 (intercellular adhesion molecule 3)
- CYFIP1 (cytoplasmic FMR1 interacting protein 1)
- NLRP4 (NLR family pyrin domain containing 4)
- WASHC4 (WASH complex subunit 4)
- BUB1B (BUB1 mitotic checkpoint serine/threonine kinase B)
- TMEM230 (transmembrane protein 230)
- IGF2BP2 (insulin like growth factor 2 mRNA binding protein 2)
- DDIT4 (DNA damage inducible transcript 4)
- PRR7 (proline rich 7, synaptic)
- CDCP1 (CUB domain containing protein 1)
- CAMTA2 (calmodulin binding transcription activator 2)
- NDUFA7 (NADH:ubiquinone oxidoreductase subunit A7)
